Organism: Mus musculus
Source: Enrichr library SysMyo Muscle Gene Sets
Set type: genes differentially expressed in disease samples or models against controls
Resource: http://sys-myo.rhcloud.com/

Down-regulated or lower (14):
Ahsg, Amd1, Arnt, Ces1d, Dusp8, Inmt, Kcnj11, Mllt1, Myo1c, Nop16, Pim3, Slc27a1, Tcf25, Tgfbr3

Gene set: MGS180 Murine tibialis anterior age8wk mdx v ctl PMID 16261416
Study: PMID:16261416
